28d PTU
Rattus norvegicus, Enrichr library TG GATES 2020

Set type: genes differentially expressed in rat or human cells and tissues after a compound
Resource: https://toxico.nibiohn.go.jp/english/

Genes (883):
4933427D14Rikl, Abcc2, Abcc3, Abcg5, Abcg8, Abhd1, Abhd15, Abhd2, Abhd3, Abhd5, Abhd6, Ablim1, Acaca, Acad10, Ackr4, Acly, Acot12, Acot9, Acox3, Acsf2, Acsl4, Acsl5, Acsm2, Acsm3, Acyp2,
Adam15, Add3, Adgrg2, Adgrv1, Adh1c, Adh4, Adh7, Adipor2, Adora2b, Adss1, Afg1l, Afm, Afmid, Afp, Agpat3, Agtr1a, Agxt2, Ahctf1, Aig1, Ajuba, AK3L2-PS, Ak4, Akap7, Akirin1, Akr1c14,
Akr1c3, Akr7a3, Alas2, Aldh1a1, Aldh1a7, Aldh1b1, Aldh1l1, Aldh1l2, ALDR5, Angptl4, Ankh, Ankrd44, Ano7, Anxa4, Anxa6, Aox1, Ap2a2, Apba3, Apbb3, Aplnr, Apoa1, Apoa4, Apol7a, Apol9a, Por,
Arhgap11a, Arhgap24, Arhgap26, Arl6ip1, Armc1, Armc9, Arpc5l, Arsk, Arsl, Asb5, Asl, Aspm, Atoh8, Atox1, Atp11c, Atp13a5, Atp1b1, Atp23, Atp2b2, Atp6ap2, Atp8a1, Atrn, Atxn1l, Aurka, Aurkb,
Bbox1, Bckdk, Bcl2l11, Bcl3, Bdh2, Birc2, Bmf, Bmp2k, Bnip3, Bri3, Bst2, Btg2, Bub1, C10h17orf58, C2cd2l, C8h11orf71, Ca14, Ca2, Ca3, Ca5a, Ca8, Cadps2, Calml4, Capn2, Capns1,
Casp3, Casp6, Cavin3, Cc2d2a, Ccdc107, Ccdc120, Ccdc25, Ccl24, CCL27A, Ccna2, Ccnb1, Ccnb2, Ccnd1, Ccnf, Ccni, Cd14, Cd320, Cd63, Cdc20, Cdc50b, Cdca3, Cdh11, Cdh17, Cdkn1a, Cdkn1b,
Cdkn1c, Cdkn2c, Cdkn3, Cenpk, Cenpm, Cenpn, Cenpw, Cgrrf1, Chd1l, Chic1, Chlsn, Chmp3, Chmp4c, Chordc1, Chpt1, Cib2, Cirbp, Clmb, Cln3, Clybl, Cmbl, Cmtm6, Cnn3, Cnppd1, Coa7,
Comtd1, Copz2, Coq10a, Coq10b, Cpne8, Cpped1, Cpq, Cpt1a, Creld2, Crem, Cryl1, Crym, Csrp1, Cst3, Ctf1, Cth, Ctps2, Ctsl, Cxcl11, Cxxc5, Cyp17a1, Cyp20a1, Cyp26a1, Cyp26b1, Cyp2a1,
Cyp2f4, Cyp2j3, Cyp2j4, Cyp2t1, Cyp2u1, Cyp4a8, Cyp4f6, Cyp4v3, Cyria, Dab1, Dact2, Dapk1, Dapp1, Dbr1, Dcn, Dcph1, Dctn1, Dcun1d4, Ddah1, Ddc, Ddhd1, Ddhd2, Ddit3, Decr1, Dennd2d,
Dglucy, Dio1, Dipk1a, Dipk2a, Dlgap5, Dmgdh, Dnaja1, Dnaja4, Dnajb11, Dnase2b, Dock7, Dock9, Dpy19l3, DSG1A, Dsg2, Dspp, Dtwd1, Dusp1, Dynlt2b, Dynlt3, Ech1, Echdc1, Echdc3, Ect2, Ednra,
Eeig2, Efna5, Ehhadh, Eid2, Eif1a, Elapor1, Elovl1, Elovl2, Elovl5, Eng, Enpp1, Enpp4, Enpp5, Epcam, Ephb6, Epn2, Erg28, Eri2, Esr1, Esrrg, Ethe1, Eva1a, Exosc8, Exph5, Ezh2,
Fabp12, Fabp4, Fabp5, Fads1, Fam13a, Fam149a, Fam151b, Fam174c, Fam98a, Fan1, Fasn, Fbxl17l1, Fbxo46, Fdx2, Fer1l5, Fez2, Fgf1, Fgfr3, Fhit, Fhl1, Fitm2, Fkrp, Flot2, Flvcr2, Flywch2,
Fmo1, Fmo5, Foxn3, Fpgs, Frat2, Fzd4, Fzr1, Gadd45g, Galk2, Galm, Galnt1, Gas5, Gas6, Gbe1, Gbp7, Gcdh, Gchfr, Gck, Gfm1, Gfra3, Ggact, Ggt1, Gjb2, Gldc, Glt1d1,
Glyatl2, GM4961, Gnai3, Gnat3, Gne, Gnpnat1, Gpat4, Gpd1l, Gpd2, Gpr137b, Gpr158, Gprasp3, Gps1, Gpt, Gpt2, Grem2, Gsta3, Gsta4, Gstm3, Gstm4, Gstm7, Gstp1, Gstt1, Gtpbp10, Gtpbp4,
Gulo, Gyg1, Gypc, Gys2, H1f10, H2al2l, H2ax, H6pd, Hacd1, Hacl1, Hao2, Hbb-b1, Hccs, Hdac11, Hdac2, Hdc, Hfe, Higd1a, Hint3, Hipk3, Hmgcr, Hmmr, Hprt1, Hsdl2, Hspa4,
Hspa4l, Htra1, Hyi, Hykk, Hyls1, Icam1, Icoslg, Id1, Idh2, Idh3a, Idua, Ifit2, Ifitm3, Ift81, Igfals, Igfbp2, Igfbp4, Igfbp7, IGHM, Igsf11, Il15, Il1rn, Il33, Il36b, Il3ra,
INF2Q, Inhba, Inpp5b, Ipmk, Ipo11, Irak3, Ireb2, Irx1, Isyna1, Itga1, Itsn1, Iyd, Jam2, Jcad, Jpt2, Kcnj15, Kif20a, Kif20b, Kif22, Kifap3, Kifc1, Klc1, Klf15, Klf6, Klhdc7a,
Kmo, Kng2, Knstrn, Krt87, Kynu, L3hypdh, Lactb2, Lcmt1, Ldha, Cdk1, Ldlr, Lect2, Letm1, Lgr4, Lims2, Lin7a, LOC100909491, LOC100909782, LOC100910237, LOC100910424, LOC100910558, LOC100911221, LOC100911506, LOC100912167, LOC100912602, LOC100912606,
LOC100912622, LOC102546432, LOC102546766, LOC102547242, LOC102549203, LOC102554398, LOC102555928, LOC102557498, LOC134484068, LOC501038, LOC684841, Lox, Lpin2, Lrp11, Lrp3, Lrsam1, Lynx1, Lyst, Lyz2, Mab21l3, Macrod1, Maf1, Mageh1, Manba, Map4k5,
Mbnl3, Mbp, Mccc2, Mcpt1, Me1, Med12, Meox2, Metap1d, Mettl15, METTL7A1, MFAP1B, Mgll, Mgp, Mgst2, Mif, Mki67, Mlec, Mllt3, Mlxipl, Mmd2, Mmgt1, MOBQ2, Mplkip, Mpnd, Mpzl2,
Mreg, Mrnip, Mrpl47, Mrps33, Msrb3, E2f2, Mtap, Mterf2, Mtfr1, Mthfr, MUP8, Myadm, Mylk, Myo7b, Nab2, Nat8, Nat8f5, Ncaph, Ncbp1, Ndrg1, Nectin3, Nedd4l, Negr1, Neu2, Nfyb,
Nhej1, Nhlrc2, Nop53, Nox4, Slc66a2, Nr1i3, Nr3c1, Nrbp2, Nrep, Nsdhl, Nubpl, Nucb2, NUDT10, Nudt6, Nuf2, Nupr1, Nusap1, Nxt2, Oaf, Obp3, Ociad2, Ocln, Olr59, Onecut1, Omd,
Osbpl11, Otub2, Otud1, Otud7b, Pabpc1l2a, Pak1ip1, Palmd, Paqr7, Paqr9, Parp14, Parp9, Parpbp, Patz1, Paxx, Pbk, Pcbp4, Pcif1, Pclaf, Pcp4l1, Pctp, Pdcd4, Pdcl3, Pdgfa, Pdp2, Pdzrn3,
Pelo, Pepd, Pfkfb1, Pgap6, Pgcka1, Pgpep1, Pheta1, Phlda3, Phtf1, Pigc, Pigp, Pik3c2g, Pik3c3, Pink1, Pklr, Pkp4, Pla1a, Pla2g12a, Plaat3, Plcxd2, Plekha6, Plekhb1, Plpbp, Plxna2, Plxnb1,
Pm20d2, Pnisr, Pnrc1, Polg2, Poteml2, Ppil3, Ppm1b, Ppm1k, Ppp1r10, Ppp1r2, Ppp2r1b, Ppp2r5c, Prc1, Prcp, Prelid3b, Prkab1, Prkce, Prkcel1, Prkcz, Prlr, Prmt2ip, Prodh2, Prps2, Prpsap1, Prr5,
Prss32, Psat1, Psma7, Psmg4, Pstk, Pter, Ptger3, Ptgfrn, Ptgr1, Ptgr2, Ptgr3, Ptprn, Ptprn2, Pttg1, Pyroxd2, Qdpr, R3hdm2, Rab11fip5, Rab17, Rab40b, Racgap1, Rangap1, Rapgef4, Rapgef5, Rarres1,
Rbfa, Rbl1, Rbm5, Rcan1, Reep6, Retreg1, Rgs3, Rhof, Rhpn2, Rint1, Rmc1, Rnf128, Rnf144a, Rnf144b, Rnf151, Rnf181, Rngtt, Rprm, Rrbp1, Rtn3, Rtn4, Rtn4rl1, Rtn4rl2, Rwdd3, Rxrg,
Sall1, Sardh, Sat2, Sbspon, Sccpdh, Scd, Sdc1, Sdf2l1, Sdsl, Sec11c, Sec63, Selenbp1, Sema4a, Serpina6, Serpina7, Sesn1, Sfxn1, Sgk1, Sgpl1, Sh3gl3, Shcbp1, Siah2, Sik2, Skida1, Slc16a1,
Slc16a10, Slc16a13, Slc16a7, Slc17a1, Slc17a2, Slc17a3, Slc18a1, Slc19a2, Slc1a2, Slc22a23, Slc22a25, Slc22a7, Slc22a8, Slc25a12, Slc26a1, Slc29a1, Slc30a7, Slc35a5, Slc35b1, Slc38a3, Ca1, Slc43a1, Slc44a4, Slc46a1, Slc4a4,
Slc50a1, Slc5a6, Slco1a1, Smad3, Smad7, Smagp, Smc2, Smim1, Smim14, Smlr1, Smpd3, Snrnp25, Snx10, Snx11, Snx33, Socs2, Sorl1, Sowahc, Spats2, Spc25, Spidr, Spin2b, Spink1, Sptbn2, Srxn1,
St6galnac4, Stac3, Stap2, Stard5, Steap3, Stim2, Stn1, Stx18, Styxl1, Sulf2, Sult2a6, Svil, Syne2, Syngr1, Tacc3, Tagln, Tars1, Tatdn3, Tbc1d2, Tc2n, Tcea3, Tceal1, Tcf19, TCPM1, Tdp2,
Tek, Tfap4, Tfcp2l1, Tfdp2, Tfrc, Tgfbr1, Tgif1, Tgm2, Thnsl2, Thrsp, Timp3, Tlcd4, Tle3, Tmbim7, Tmco6, Tmed3, Tmed5, Tmem106b, Tmem123, Tmem135, Tmem144, Tmem14c, Tmem163, TMEM167, Tmem176b,
Tmem252, Tmem41b, Tmem50b, Tmem64, Tmem80, Tmem86a, Tnfaip3, Tnfrsf11b, Tnfrsf12a, Tnfsf13, Tollip, Tom1l1, Top2a, Tp53i13, Tp53inp2, Tpd52l1, Tpp2, Tppp, Tprn, Tpst1, Tra2a, Trafd1, Trhde, Trib1, Trib3,
Trim24, Trim5, Trim59, Trpm4, Tsku, Tspan12, Tstd3, Ttc36, Ttc38, Ttc8, Ttk, Ttpal, Tusc3, Tyw1, Ube2c, Ube2o, Uggt1, Ugt2b1, Ugt2b34l1, Ulk2, Usp25, Usp38, Vamp5, Vegfb, Vill,
Vim, Vnn1, Vps26a, Vps37b, Vwa8, Vwf, Wasf1, Wfdc2, Wfdc3, Wipi2, Wsb1, Xk, Xkr8, Xpnpep2, Yipf3, Zbtb43, Zdhhc2, Zdhhc23, Zfas1, Zfp212, Zfp292, Zfp354a, Zfp367, Zfp395, Zfp496,
Zfp703, ZFP750, Zfp874b, Zfp933, Zfyve21, Zmiz2, Zscan5b
